# Tazarotene_MIA PaCa-2

Organism: Homo sapiens
Source: Harmonizome dataset Tahoe Therapeutics Tahoe 100M Perturbation Atlas
Set type: drug perturbation
Association: gene-drug perturbation associations by differential expression of gene following drug perturbation
Measurement: gene expression by RNA-seq

Tazarotene perturbation in MIA PaCa-2 cell line (Tahoe Therapeutics)

Increased expression (100):
HSPA5, ERRFI1, KDM3A, TMSB4X, TXNRD1, TRIO, TM4SF1, DLG1, TFRC, HNRNPU, SPAG9, BZW1, ASAP2, RBM39, ARF1, PPP2R2A, MINDY2, CAVIN1, NAMPT, EIF1, EIF3A, LOXL2, RPL6, NPR2, AP2B1,
RSL1D1, YWHAE, MACF1, SMURF2, KLF6, ERC1, TSC22D2, SERPINB9, NPM1, FOXK2, EEF1A1, JUN, WDR43, HNRNPH1, SQSTM1, ZFAND3, ERO1A, SERINC1, EIF4H, GARS1, RPS27A, GNAS, MDN1, UBE3C, LRRC49,
HNRNPK, PSMC6, RPL4, ST13, SGK1, TRA2A, RLF, PRAG1, HMGB2, NAP1L1, ABI1, CLIP2, FNBP1L, MEMO1, ETS1, RSRC2, MARCHF6, FUS, SEMA4B, BTAF1, HSPA8, ANXA2, HDLBP, MIB1, HBS1L,
LRRC23, SIPA1L3, ADARB1, HERC4, EREG, EPHA4, PPP1R15A, MYOF, UBE2I, APP, DOCK1, RPL37, RPL38, OGA, GOLT1B, RPL14, IGF2R, TARS1, KIF1B, RGS4, TAF1D, SSB, SRSF7, WSB1, AP2A2

Decreased expression (100):
GAPDH, VIM, MT2A, HSP90AA1, POTEF, PABPC1, SLC38A2, SEMA3A, GPRC5A, STAT1, TXNIP, SERPINA3, CD44, EIF2AK2, PHLDA1, DST, HSP90AB1, CENPF, IMMP2L, KTN1, TOP2A, SMC4, HSP90B1, TNFRSF6B, PSD3,
RPS6, RIGI, PARP14, WARS1, PCBP2, ENO2, TP63, TSC22D1, SLC4A7, IFI6, IL1RAPL1, NFAT5, PTPN12, IFIT2, SERPINE1, IFITM1, MT1E, DDX60L, DPYD, ITGB1, ADGRG6, ADAR, FOSL1, PLSCR1, HLA-A,
RNF213, PTMA, CCNL1, SHC1, ENO1, B2M, HMGA1, NUCKS1, PDIA3, PNPT1, NFKBIA, PKM, CADM2, GCLM, TAPBP, ADAM17, UBC, RAB27B, PLEKHA4, TPI1, ZFP36L1, CALD1, KMT2E, SON, VCL,
ANKRD12, MYADM, HELZ2, CFAP299, EGR1, IFIT3, DEK, SP100, DARS1, SMURF1, GCNT2, PTK2, HNRNPA2B1, IFIH1, GART, FBXO11, BIRC3, EEF2, APLP2, PFN1, RAD51B, AKAP9, PGAP1, RTN4, HSPD1
